Organism: Homo sapiens
Source: Enrichr library LINCS L1000 Chem Pert Consensus Sigs
Set type: genes differentially expressed after treatment with a drug or compound
Resource: https://maayanlab.cloud/sigcom-lincs/#/Download

Up-regulated or higher (245):
ABAT, ACAA1, ADCY7, AKAP7, ALDH8A1, ALOX15B, ALOX5AP, AMMECR1, ANXA1, ANXA3, AOC1, AP3M2, APOO, AQP1, AREG, ARHGEF6, ARMCX2, ASCL1, ASRGL1, ATP11B, ATP6V1D, BCL2, BEX1, BLNK, BNIP1,
BPGM, BPHL, CALB1, CAPG, CDH1, CDK2, CETN2, CFD, CHL1, CHRDL1, CIAPIN1, CLEC7A, COLEC12, COTL1, CRYBG1, CSTA, CTSO, CWH43, CX3CR1, CXCL8, CYP4B1, DCK, DCN, DEFB1, DHRS2,
DHRS7, DIRAS3, DLK1, DNAJA3, DUOX2, DYNLT1, E2F3, ECI2, EFHD2, ELOVL2, EN1, EXOC5, F2RL1, FABP7, FAM107A, FCER1A, FCGBP, FGR, FIS1, FMO1, FN1, FNTA, FOXF1, FOXG1, FOXO1,
FPR1, FUCA1, FXYD5, GABBR1, GMPR, GNA13, GPATCH8, GPM6B, GPR137B, GPRC5B, GPX1, GSTA1, HAL, HBB, HIGD1A, HMG20B, HOMER2, ID4, IGF2BP3, IKZF1, IL1RN, IL6ST, IL7R, IRF8, ITGAM,
KCTD12, KLF4, KLK10, KLK11, KLK6, KLK7, KLK8, KRCC1, KRT13, KRT14, KRT23, KRT6A, KRT6B, LCN2, LCP2, LEF1, LEFTY1, LEPROT, LRRC17, LST1, LY86, LYPD1, MAL, MARCKS, MATN2,
MBP, MCUB, MECOM, MEF2C, METTL9, MMD, MPPED2, MSMB, MT1E, MT1X, MTM1, MYBL1, MYOF, NAA15, NAMPT, NAV3, NCF2, NEDD9, NFATC3, NFATC4, NIPSNAP2, NOD2, OGN, OPN3, OSBPL8,
PBX1, PCCA, PEA15, PEX1, PHLDA1, PIK3CD, PITPNA, PKIA, PLK1, PLP1, PMP2, POLE2, POT1, PPARG, PPBP, PPIF, PRKAR2B, PRKCA, PRNP, PRPS1, PSMD10, PTGER3, PTPRD, PTPRZ1, RAB11FIP1,
RAI2, RASGRP1, RASSF2, RBM34, RBP4, RC3H2, RDH11, RELB, RGCC, RGS10, RNASE3, RNASE6, RNASET2, RNF167, RPS5, RRAS2, S100A12, S100A2, S100A7, S100A8, SCD5, SCGB1A1, SCNN1A, SELL, SERPINA3,
SERPINB3, SERPINB4, SERPINB9, SIRT3, SLA, SLC2A10, SLC4A1, SNCA, SNX10, SPAG16, SPARC, SPON1, SPRR1A, SPRR1B, SPRR3, SRGN, SRI, SRPX, STC2, STEAP1, STK10, STX12, TCN1, TFCP2L1, THEMIS2,
TIMM9, TJP2, TLR4, TM9SF3, TMEM100, TMEM176B, TNFSF10, TRIB2, TRIM29, TRIP6, TUBB2A, TUBB2B, TXNIP, UPK1B, USP7, WASHC4, XPO7, ZFP36L1, ZIC1, ZYX

Down-regulated or lower (244):
ABCB6, ABHD6, ACAN, ACSL5, ADRB2, AGR2, AKAP8L, AKR1C3, AMDHD2, AMIGO2, ANGPT1, AQP3, ARNT2, ASNS, ASPH, ASS1, ATF3, ATF4, AXL, BASP1, BHLHE41, BST2, C1S, C4BPA, CADM1,
CALCOCO2, CARTPT, CCP110, CD40, CDIPT, CDK2AP2, CEACAM6, CEBPA, CEBPB, CFB, CHAC1, CHGA, CHGB, CHKA, CLU, COL11A1, COQ8A, CORO2A, CPB1, CRIP1, CRIP2, CRISP3, CRLF1, CTSA, CTSZ,
CXADR, CXCL2, CXCL3, CXCL9, CYP24A1, DEPTOR, DGAT1, DGKD, DLC1, DMBT1, DNMT3A, DUSP10, DUSP2, DUSP5, EGR1, EIF5, ELL2, ENPP1, ENPP2, FGG, FKBP2, FNDC3A, FNDC3B, FOLR1, FST,
G3BP1, G6PD, GCNT1, GDPD5, GGA1, GGT1, GGTLC1, GOLGA8A, GRN, HSPA5, HYOU1, IARS2, IFI35, IFI44, IFI6, IFIT1, IFITM1, INHBA, INSIG2, IRS1, IRS2, IRX5, ISG15, ISG20, ITPRID2,
JCHAIN, JMJD6, JUNB, JUND, JUP, KCNK1, KCNN4, KCNS3, KIF20A, KRT18, KRT19, KRT7, KRT8, KYNU, LAMA5, LAP3, LARP1, LASP1, LGALS1, LGR4, LGR5, LHFPL2, LIMCH1, LOX, LSS,
LY6E, MAB21L1, MAB21L2, MAGEA3, MAGEA6, MAP4K4, MAP7, MAPK13, MAPKAPK2, MCOLN1, MDK, MET, MICALL2, MMP9, MRPS2, MRPS30, MST1, MTDH, MTRR, MTUS1, MX1, MYH11, MYO1B, NFE2L1, NNMT,
NPTXR, NR4A2, NRCAM, NUDT9, NUPR1, NUSAP1, OAT, OBSL1, OSBPL10, P3H2, P4HB, PBXIP1, PCK2, PDE2A, PDIA3, PDLIM4, PELO, PFKL, PHOX2B, PIGT, PLAAT3, PLAAT4, PLN, PLPP2, PLXND1,
PMP22, PNMT, POLR2I, POSTN, POU2AF1, PPFIBP1, PPP1R3C, PRDX4, PROCR, PROM1, PSMD4, PTP4A3, PTPN13, QDPR, RBPMS, REG1A, RELN, RGS16, ROBO1, RPL39L, RRS1, SCGB1D2, SDC4, SELENBP1, SERPING1,
SEZ6L2, SHC1, SIK1, SIL1, SLC20A1, SLC29A1, SLC7A5, SLCO3A1, SLIT3, SMYD2, SNAP25, SORBS2, SQSTM1, SSBP2, ST3GAL1, SULT1A1, SULT1A2, SVIL, TBXA2R, TCIM, TENT5A, TESC, TFF3, TGFBI, THBS1,
TIAM1, TIMP1, TM4SF1, TM4SF20, TNFRSF17, TOB1, TOX3, TPI1, TRAF5, TRIB3, TSC22D1, TUBA4A, TXN, UGT2B28, VPS13C, YME1L1, ZDHHC11, ZDHHC6, ZNF532

Set: Iq
